Organism: Homo sapiens
Source: Harmonizome dataset Tahoe Therapeutics Tahoe 100M Perturbation Atlas
Set type: drug perturbation
Association: gene-drug perturbation associations by differential expression of gene following drug perturbation
Measurement: gene expression by RNA-seq

Increased expression (100):
- GAPDH (glyceraldehyde-3-phosphate dehydrogenase)
- TXNRD1 (thioredoxin reductase 1)
- ZEB1 (zinc finger E-box binding homeobox 1)
- HSP90AA1 (heat shock protein 90 alpha family class A member 1)
- ENO1 (enolase 1)
- ELL2 (elongation factor for RNA polymerase II 2)
- HSPA5 (heat shock protein family A (Hsp70) member 5)
- ACTG1 (actin gamma 1)
- EEF2 (eukaryotic translation elongation factor 2)
- PABPC1 (poly(A) binding protein cytoplasmic 1)
- POTEF (POTE ankyrin domain family member F)
- JMJD1C (jumonji domain containing 1C)
- SMURF2 (SMAD specific E3 ubiquitin protein ligase 2)
- YWHAZ (tyrosine 3-monooxygenase/tryptophan 5-monooxygenase activation protein zeta)
- SERPINE1 (serpin family E member 1)
- PHLDA1 (pleckstrin homology like domain family A member 1)
- ABL2 (ABL proto-oncogene 2, non-receptor tyrosine kinase)
- PTMA (prothymosin alpha)
- MCL1 (MCL1 apoptosis regulator, BCL2 family member)
- SGMS2 (sphingomyelin synthase 2)
- EEF1A1 (eukaryotic translation elongation factor 1 alpha 1)
- HSPD1 (heat shock protein family D (Hsp60) member 1)
- MT2A (metallothionein 2A)
- MDM2 (MDM2 proto-oncogene)
- HSPA9 (heat shock protein family A (Hsp70) member 9)
- TM4SF19 (transmembrane 4 L six family member 19)
- RPL3 (ribosomal protein L3)
- NPM1 (nucleophosmin 1)
- UBC (ubiquitin C)
- EXT1 (exostosin glycosyltransferase 1)
- ITGB1 (integrin subunit beta 1)
- PKM (pyruvate kinase M1/2)
- CORO1C (coronin 1C)
- B2M (beta-2-microglobulin)
- JUN (Jun proto-oncogene, AP-1 transcription factor subunit)
- PTPN1 (protein tyrosine phosphatase non-receptor type 1)
- RPL35 (ribosomal protein L35)
- ERO1A (endoplasmic reticulum oxidoreductase 1 alpha)
- RPLP1 (ribosomal protein lateral stalk subunit P1)
- ETS1 (ETS proto-oncogene 1, transcription factor)
- RPS4X (ribosomal protein S4 X-linked)
- C2CD2 (C2 calcium dependent domain containing 2)
- CREB5 (cAMP responsive element binding protein 5)
- LDHA (lactate dehydrogenase A)
- LOC112694756 (uncharaterized LOC112694756)
- HSP90AB1 (heat shock protein 90 alpha family class B member 1)
- RASA2 (RAS p21 protein activator 2)
- TOP1 (DNA topoisomerase I)
- NFKB1 (nuclear factor kappa B subunit 1)
- RPL8 (ribosomal protein L8)
- TRAM1 (translocation associated membrane protein 1)
- AGO2 (argonaute RISC catalytic component 2)
- ZBTB38 (zinc finger and BTB domain containing 38)
- HSP90B1 (heat shock protein 90 beta family member 1)
- IL6ST (interleukin 6 cytokine family signal transducer)
- ASAP1 (ArfGAP with SH3 domain, ankyrin repeat and PH domain 1)
- SPRED2 (sprouty related EVH1 domain containing 2)
- P4HA1 (prolyl 4-hydroxylase subunit alpha 1)
- ERC2 (ELKS/RAB6-interacting/CAST family member 2)
- TNFRSF10D (TNF receptor superfamily member 10d)
- CENPF (centromere protein F)
- CLTC (clathrin heavy chain)
- CDK17 (cyclin dependent kinase 17)
- UPP1 (uridine phosphorylase 1)
- RPLP0 (ribosomal protein lateral stalk subunit P0)
- UAP1 (UDP-N-acetylglucosamine pyrophosphorylase 1)
- P4HB (prolyl 4-hydroxylase subunit beta)
- PFN1 (profilin 1)
- YBX1 (Y-box binding protein 1)
- GPHN (gephyrin)
- VMP1 (vacuole membrane protein 1)
- FAM120A (family with sequence similarity 120 member A)
- MKI67 (marker of proliferation Ki-67)
- ZFP36L1 (ZFP36 like 1 zinc finger CCCH-type)
- AKAP12 (A-kinase anchoring protein 12)
- ATP13A3 (ATPase 13A3)
- SHANK1 (SH3 and multiple ankyrin repeat domains 1)
- EIF2AK2 (eukaryotic translation initiation factor 2 alpha kinase 2)
- SRRM2 (serine/arginine repetitive matrix 2)
- TMEM41B (transmembrane protein 41B)
- EIF4G2 (eukaryotic translation initiation factor 4 gamma 2)
- TPM4 (tropomyosin 4)
- PRKDC (protein kinase, DNA-activated, catalytic subunit)
- RPS19 (ribosomal protein S19)
- AHNAK (AHNAK nucleoprotein)
- CDC42BPA (CDC42 binding protein kinase alpha)
- KLF10 (KLF transcription factor 10)
- FOSL1 (FOS like 1, AP-1 transcription factor subunit)
- KIF5B (kinesin family member 5B)
- RPL17-C18orf32 (RPL17-C18orf32 readthrough)
- HSPA8 (heat shock protein family A (Hsp70) member 8)
- IARS1 (isoleucyl-tRNA synthetase 1)
- CTTNBP2NL (CTTNBP2 N-terminal like)
- CDC27 (cell division cycle 27)
- MYC (MYC proto-oncogene, bHLH transcription factor)
- EIF4A1 (eukaryotic translation initiation factor 4A1)
- SMC4 (structural maintenance of chromosomes 4)
- TMSB10 (thymosin beta 10)
- RTN4 (reticulon 4)
- MYCBP2 (MYC binding protein 2)

Decreased expression (100):
- FRMD6 (FERM domain containing 6)
- SEMA3A (semaphorin 3A)
- DLC1 (DLC1 Rho GTPase activating protein)
- NAV3 (neuron navigator 3)
- NABP1 (nucleic acid binding protein 1)
- TTR (transthyretin)
- PBX3 (PBX homeobox 3)
- RPL37A (ribosomal protein L37a)
- BNC2 (basonuclin zinc finger protein 2)
- RPS3 (ribosomal protein S3)
- ARHGAP22 (Rho GTPase activating protein 22)
- ADAMTS6 (ADAM metallopeptidase with thrombospondin type 1 motif 6)
- NAV2 (neuron navigator 2)
- HMGA2 (high mobility group AT-hook 2)
- ZNF438 (zinc finger protein 438)
- NAP1L1 (nucleosome assembly protein 1 like 1)
- TPT1 (tumor protein, translationally-controlled 1)
- ARHGEF28 (Rho guanine nucleotide exchange factor 28)
- DGKI (diacylglycerol kinase iota)
- DENND1A (DENN domain containing 1A)
- INTS6 (integrator complex subunit 6)
- RAD51B (RAD51 paralog B)
- RPL13A (ribosomal protein L13a)
- SUPT3H (SPT3 homolog, SAGA and STAGA complex component)
- AEBP2 (AE binding protein 2)
- FHIT (fragile histidine triad diadenosine triphosphatase)
- FRMD4A (FERM domain containing 4A)
- RPS12 (ribosomal protein S12)
- MMAB (metabolism of cobalamin associated B)
- RPS29 (ribosomal protein S29)
- MTAP (methylthioadenosine phosphorylase)
- MSH4 (mutS homolog 4)
- MYRFL (myelin regulatory factor like)
- SAMD12 (sterile alpha motif domain containing 12)
- TRIO (trio Rho guanine nucleotide exchange factor)
- WNT2B (Wnt family member 2B)
- IMMP2L (inner mitochondrial membrane peptidase subunit 2)
- HERC4 (HECT and RLD domain containing E3 ubiquitin protein ligase 4)
- RBPJ (recombination signal binding protein for immunoglobulin kappa J region)
- MACF1 (microtubule actin crosslinking factor 1)
- WSB1 (WD repeat and SOCS box containing 1)
- LPP (LIM domain containing preferred translocation partner in lipoma)
- RPS27A (ribosomal protein S27a)
- TRMT11 (tRNA methyltransferase 11)
- ERC1 (ELKS/RAB6-interacting/CAST family member 1)
- FMNL2 (formin like 2)
- ITPR1 (inositol 1,4,5-trisphosphate receptor type 1)
- RPL7A (ribosomal protein L7a)
- CALD1 (caldesmon 1)
- EXOC4 (exocyst complex component 4)
- SMYD3 (SET and MYND domain containing 3)
- DDAH1 (dimethylarginine dimethylaminohydrolase 1)
- CFAP54 (cilia and flagella associated protein 54)
- MTHFD2L (methylenetetrahydrofolate dehydrogenase (NADP+ dependent) 2 like)
- MROH1 (maestro heat like repeat family member 1)
- ZC3H12B (zinc finger CCCH-type containing 12B)
- PTK2 (protein tyrosine kinase 2)
- RPL38 (ribosomal protein L38)
- RPL37 (ribosomal protein L37)
- TEAD1 (TEA domain transcription factor 1)
- SBF2 (SET binding factor 2)
- CDKL1 (cyclin dependent kinase like 1)
- AGAP1 (ArfGAP with GTPase domain, ankyrin repeat and PH domain 1)
- ASPH (aspartate beta-hydroxylase)
- DIAPH2 (diaphanous related formin 2)
- RPL11 (ribosomal protein L11)
- RPL31 (ribosomal protein L31)
- TSNARE1 (t-SNARE domain containing 1)
- ANK2 (ankyrin 2)
- LRCH3 (leucine rich repeats and calponin homology domain containing 3)
- GPR75-ASB3 (GPR75-ASB3 readthrough)
- GBE1 (1,4-alpha-glucan branching enzyme 1)
- ZNF638 (zinc finger protein 638)
- CCDC91 (coiled-coil domain containing 91)
- NSD2 (nuclear receptor binding SET domain protein 2)
- ZMYM2 (zinc finger MYM-type containing 2)
- LAMB3 (laminin subunit beta 3)
- MAML3 (mastermind like transcriptional coactivator 3)
- ADAMTSL1 (ADAMTS like 1)
- KCNMB4 (potassium calcium-activated channel subfamily M regulatory beta subunit 4)
- TAF1D (TATA-box binding protein associated factor, RNA polymerase I subunit D)
- TBC1D22A (TBC1 domain family member 22A)
- NRF1 (nuclear respiratory factor 1)
- NR6A1 (nuclear receptor subfamily 6 group A member 1)
- ZSWIM6 (zinc finger SWIM-type containing 6)
- COL27A1 (collagen type XXVII alpha 1 chain)
- HP1BP3 (heterochromatin protein 1 binding protein 3)
- COMMD10 (COMM domain containing 10)
- PRKCE (protein kinase C epsilon)
- RNF220 (ring finger protein 220)
- EIF4G3 (eukaryotic translation initiation factor 4 gamma 3)
- LRRC69 (leucine rich repeat containing 69)
- IQCJ-SCHIP1 (IQCJ-SCHIP1 readthrough)
- TIAM2 (TIAM Rac1 associated GEF 2)
- TRPS1 (transcriptional repressor GATA binding 1)
- PRRC2B (proline rich coiled-coil 2B)
- FGFR1 (fibroblast growth factor receptor 1)
- RCC1 (regulator of chromosome condensation 1)
- AKAP9 (A-kinase anchoring protein 9)
- AOPEP (aminopeptidase O (putative))

Gene list: APTO-253_RKO
APTO-253 perturbation in RKO cell line (Tahoe Therapeutics)
